Organism: Homo sapiens
Source: Harmonizome dataset Tahoe Therapeutics Tahoe 100M Perturbation Atlas
Set type: drug perturbation
Association: gene-drug perturbation associations by differential expression of gene following drug perturbation
Measurement: gene expression by RNA-seq

Increased expression (100):
ITPR2 GBE1 PRKCA KIZ ARHGAP32 CDKAL1 TAS2R14 EPS8 FNBP4 TNS3 PCDH9 RUNX1 MKLN1 TRIM33 PICALM KMT2E LRBA HNRNPA2B1 MBNL2 HOOK2 ANKHD1 P4HA1 GNPDA1 SYT1 ANKRD11
CERS6 PCBP2 HNRNPA1 RAB10 PTPN14 GOLGA4 TTC3 CDC73 SP100 DDX60 ZNF644 TBL1XR1 PABPC1 HSPA5 ZBTB20 HNRNPU UBR5 VCL GOLGB1 TRIO PDE4B RBM39 DENND5B GLG1 RAB1A
ADNP CUX1 FTL NKD1 FNIP1 SQSTM1 DST TPT1 NAMPT ESYT2 KMT2C SPIDR OXR1 SMYD3 ATP2B1 B2M AHNAK DLG1 SCD NAV2 GARS1 RPL35A CLTC JMJD1C AKAP13
SETD5 MYCBP2 SEC31A DSCAM ARHGEF12 HSP90AA1 MYO1E WDFY3 PGK1 FNDC3A MYOF GPC6 HELZ PTMA MAP4K5 CANX PRRC2C ANKRD12 ASH1L KDM6A RPS8 NR3C1 PDLIM5 ARID4B UBE2E2

Decreased expression (100):
- PDE10A (phosphodiesterase 10A)
- PITPNC1 (phosphatidylinositol transfer protein cytoplasmic 1)
- EGFR (epidermal growth factor receptor)
- FNDC3B (fibronectin type III domain containing 3B)
- LAMA4 (laminin subunit alpha 4)
- CD55 (CD55 molecule (Cromer blood group))
- SRRM2 (serine/arginine repetitive matrix 2)
- RBPJ (recombination signal binding protein for immunoglobulin kappa J region)
- MAML3 (mastermind like transcriptional coactivator 3)
- P4HB (prolyl 4-hydroxylase subunit beta)
- PDE4D (phosphodiesterase 4D)
- PSD3 (pleckstrin and Sec7 domain containing 3)
- PDE3A (phosphodiesterase 3A)
- DCBLD2 (discoidin, CUB and LCCL domain containing 2)
- DPP10 (dipeptidyl peptidase like 10)
- AKAP12 (A-kinase anchoring protein 12)
- TXNRD1 (thioredoxin reductase 1)
- PHLDA1 (pleckstrin homology like domain family A member 1)
- LIMS1 (LIM zinc finger domain containing 1)
- VIM (vimentin)
- GPHN (gephyrin)
- HIVEP2 (HIVEP zinc finger 2)
- NDRG1 (N-myc downstream regulated 1)
- INHBA (inhibin subunit beta A)
- PTPN12 (protein tyrosine phosphatase non-receptor type 12)
- RAB7A (RAB7A, member RAS oncogene family)
- HSP90B1 (heat shock protein 90 beta family member 1)
- TMSB10 (thymosin beta 10)
- PDE8A (phosphodiesterase 8A)
- ITGA2 (integrin subunit alpha 2)
- ELL2 (elongation factor for RNA polymerase II 2)
- KTN1 (kinectin 1)
- CXCL8 (C-X-C motif chemokine ligand 8)
- DOCK4 (dedicator of cytokinesis 4)
- RABGEF1 (RAB guanine nucleotide exchange factor 1)
- ITGB1 (integrin subunit beta 1)
- RPL15 (ribosomal protein L15)
- MRPS6 (mitochondrial ribosomal protein S6)
- NALF1 (NALCN channel auxiliary factor 1)
- GFPT1 (glutamine--fructose-6-phosphate transaminase 1)
- EXT1 (exostosin glycosyltransferase 1)
- ASPH (aspartate beta-hydroxylase)
- NAP1L1 (nucleosome assembly protein 1 like 1)
- JARID2 (jumonji and AT-rich interaction domain containing 2)
- SLC2A3 (solute carrier family 2 member 3)
- BACE2 (beta-secretase 2)
- COL6A3 (collagen type VI alpha 3 chain)
- KCNQ5 (potassium voltage-gated channel subfamily Q member 5)
- TEAD1 (TEA domain transcription factor 1)
- HNRNPC (heterogeneous nuclear ribonucleoprotein C)
- ERO1A (endoplasmic reticulum oxidoreductase 1 alpha)
- ENO1 (enolase 1)
- PIBF1 (progesterone immunomodulatory binding factor 1)
- CDH13 (cadherin 13)
- FAM13A (family with sequence similarity 13 member A)
- EFNA5 (ephrin A5)
- MMAB (metabolism of cobalamin associated B)
- DOCK5 (dedicator of cytokinesis 5)
- EIF1 (eukaryotic translation initiation factor 1)
- TBC1D22A (TBC1 domain family member 22A)
- LMAN1 (lectin, mannose binding 1)
- SH3KBP1 (SH3 domain containing kinase binding protein 1)
- SLTM (SAFB like transcription modulator)
- MYO10 (myosin X)
- HUWE1 (HECT, UBA and WWE domain containing E3 ubiquitin protein ligase 1)
- NFAT5 (nuclear factor of activated T cells 5)
- SMC5 (structural maintenance of chromosomes 5)
- ZNF609 (zinc finger protein 609)
- TNKS (tankyrase)
- COL6A1 (collagen type VI alpha 1 chain)
- MAP4K4 (mitogen-activated protein kinase kinase kinase kinase 4)
- ARIH1 (ariadne RBR E3 ubiquitin protein ligase 1)
- ANXA2 (annexin A2)
- SPAG9 (sperm associated antigen 9)
- CEP170 (centrosomal protein 170)
- RB1CC1 (RB1 inducible coiled-coil 1)
- IMMP2L (inner mitochondrial membrane peptidase subunit 2)
- HSP90AB1 (heat shock protein 90 alpha family class B member 1)
- ARID2 (AT-rich interaction domain 2)
- SPTBN1 (spectrin beta, non-erythrocytic 1)
- PTK2 (protein tyrosine kinase 2)
- ZNF292 (zinc finger protein 292)
- CSDE1 (cold shock domain containing E1)
- SBF2 (SET binding factor 2)
- OSMR (oncostatin M receptor)
- NIPBL (NIPBL cohesin loading factor)
- CD44 (CD44 molecule (IN blood group))
- AFF4 (ALF transcription elongation factor 4)
- UACA (uveal autoantigen with coiled-coil domains and ankyrin repeats)
- ZSWIM6 (zinc finger SWIM-type containing 6)
- GPRC5A (G protein-coupled receptor class C group 5 member A)
- ADAMTS6 (ADAM metallopeptidase with thrombospondin type 1 motif 6)
- CALU (calumenin)
- FN1 (fibronectin 1)
- SAMD4A (sterile alpha motif domain containing 4A)
- TMEM165 (transmembrane protein 165)
- PRELID2 (PRELI domain containing 2)
- OGA (O-GlcNAcase)
- VMP1 (vacuole membrane protein 1)
- MED13L (mediator complex subunit 13L)

Set: Trametinib (DMSO_NCI-H596
Trametinib (DMSO perturbation in NCI-H596 cell line (Tahoe Therapeutics)
